Set: TAK-901_A-427
Species: Homo sapiens
Database: Harmonizome dataset Tahoe Therapeutics Tahoe 100M Perturbation Atlas
Description: TAK-901 perturbation in A-427 cell line (Tahoe Therapeutics)
Set type: drug perturbation
Association: gene-drug perturbation associations by differential expression of gene following drug perturbation
Measurement: gene expression by RNA-seq

Increased expression (100):
HSP90AB1, VMP1, NFAT5, DCBLD2, SLC2A3, EEF2, FTH1, SEMA3A, SEMA3C, RPS12, ZSWIM6, RPS6, HIVEP2, RPS3, SRRM2, ANXA1, RPL37A, ERRFI1, RPS23, SLC38A2, GOLGB1, PDE4D, HERC4, YAP1, FXR1,
MED13L, TPM3, ZBTB20, GPBP1, SETD5, ERC1, RPL36, CNRIP1, PDK4, RPS29, ATP11A, HDAC9, RPS7, PNN, CELF2, EXOC6B, KMT2E, RPL26, ARRDC3, MARCHF4, ARL15, HMGA2, EIF3A, NPM1, CALR,
EIF1, ERBB4, EEF1A1, TRIO, TXNRD1, WWOX, POLR2A, YBX1, MYL6, EIF4G1, PDIA6, MACF1, CRISPLD1, RPL7, NACA, PDGFC, SPTBN1, CDK6, RPS18, RAPGEF6, GOLGA4, EIF4B, PRKCI, PRRC2C, IPO7,
INTS6, HNRNPH1, TENM3, MPG, PCDH9, TAF15, ARHGEF10, MBD5, KTN1, PPP6R3, CLDND1, LUC7L3, UBR4, PDE4B, EZR, PHC3, CTNNA1, ARHGAP12, PHF3, BRD2, DENND5A, RPS17, IGF2BP2, AKAP12, B2M

Decreased expression (100):
ACTG1, MYL12B, GAPDH, ALDH1A1, SCD, SMC4, PTMA, IFIH1, TUBA1B, TMSB10, TOP2A, NHSL1, NUCKS1, SERPINB2, HMGA1, SMURF2, CENPF, MKI67, KPNB1, CUBN, TUBA1C, RPS21, TM4SF1, TMEM123, EGR1,
CALM2, PFN1, ARL6IP1, RPLP1, RPS24, HNRNPA2B1, CLDN1, ERO1A, HMGB1, H1-0, TPX2, TUBB, GNAS, ATP5F1B, CENPE, TPT1, KHDRBS1, TPM4, RAB7A, YBX3, NCAPD2, ACTR2, RPLP0, KIF18B, PRR11,
RPL35A, VDAC1, S100A6, CCT4, PGK1, SGO2, CCT6A, RRM2, CHCHD2, GNB1, ASPM, GCG, BCHE, RAD21, ZNF804A, HNRNPD, NDC80, ARPC1B, RPL34, NUSAP1, KHSRP, MTAP, TUBB4B, PTGES3, MYL12A,
CCT8, KIF2C, CDK12, KIF14, PA2G4, NR2F1, LDHA, CBX3, VCL, LRPPRC, BTG3, PARK7, HNRNPAB, EIF4A1, TACC3, S100A10, NAV3, G2E3, ARPC5, BRI3BP, PSMA7, TYMS, YWHAB, DEK, RERE
